FLT1 knockdown 96h A549
Homo sapiens, Enrichr library L1000 Kinase and GPCR Perturbations

Set type: genes differentially expressed after knockdown, knockout, mutation or overexpression of the named gene
Resource: https://clue.io/

Up-regulated or higher (300):
NOS2 ATRX MORC2 ADCY10 PTGIS FGF22 SLC2A6 RENBP MCHR1 PKDREJ RBMXL2 FSTL4 CHIA SLIT1 TBC1D19 CDKL5 RECK LATS1 LARP7 RPL13P5 SORBS1 ZNF471 PDCD11 MGC2889 HROB
KRT19P2 LGALS8 KIR2DL1 ASAP1-IT1 GOLGA6A CCIN BTG4 SLC6A16 GUCY1A2 RRP1 ARHGEF15 TTLL5 RNF2 OGDHL MYH11 MYL9 AGRP POLG NKX2-5 CHRNE HOXA4 LMOD1 VIPR2 ENTREP3 GPR45
RARB CXCR1 PDE7B RNF208 ASMT FRMD4B KIR3DX1 CCT6B EYA3 PEX7 ZRSR2 PDE6B SARS2 VENTX SPATA31C2 DNAH17 PRAMEF10 SLC7A5 CALD1 JAK3 GRM6 ITGAL PLA2G2E KIR2DS2 RBFA
SMG6 KIR2DS1 SP4 CLDN11 LYZL6 CIB2 MYOM1 CACNA1B FAM174B FAM76A KMT2D HIF3A MIER2 INSL6 AKAP3 NUP214 NFATC1 SLC20A2 CEP250 EXD3 MSH4 FBRS BMP8A NR2C1 EPM2A
HRH2 SULT4A1 TCL1B GPX5 INPP4A GDF11 KPLCE SNX29 CIITA ASIC3 MFAP3L ZBED4 LRCH1 DNAAF8 KCND1 MYC NEURL1 PEX5 KIF26B KIF25 EFR3B RHOBTB1 ARHGAP24 RNF32 LOC202181
HLA-DOA SLC4A5 CTIF ATG10 BAZ2B CAPN6 ST20 WNK1 KLHL35 ELAC1 SLC7A4 GRIN2C ASMTL-AS1 BRS3 PDHA2 HES2 ZNF154 MIP PFN1 SNX29P2 MEPE PDCD6 GJA9 CRYGD ITGB1BP2
KCNG1 WNT8B OR12D2 IDUA SH2D3C COX10 GCNT4 RXFP3 BFSP2 LOC100131532 CCDC81 WDR4 GRK4 MMP27 KIR2DL3 KIR3DL1 PRAMEF12 ELOVL5 CYLC1 ZC3H7B GP5 LOC100294145 KRT38 NLGN4Y WSCD2
C14ORF56 KIR2DL5A STAB2 OXCT1 LAMB4 GSTT4 LOC730227 SLCO2A1 EIF4E2 GDNF SLC5A7 YEATS2 RPL10 TMEM212 KIR3DS1 ULBP1 FXN KIR2DL4 PHKG2 TMEM94 KIF25-AS1 CCT8L2 ZNF460 EVI5 KCND3
BCL2 PTPRJ DNAJC4 IFNA7 SLC5A4 ABCC10 EID1 ACTL7A MYB BTBD7 A4GNT ID2B HOXA3 DCTN1 GPR50 TAS2R13 IFNA6 ZNF81 ACRV1 LRRN2 RFX3 PLA2G5 IDI2-AS1 B3GNT4 GPATCH4
COL9A2 APOE DIPK2B PGRMC2 TEX41 OR7A5 MKRN3 GPR107 ATPAF2 IL9R ZNF8 LIMS2 BTN2A3P CLOCK IGF2R URB1 STMN1 GSN-AS1 CLCNKB CAMSAP1 SPAG11A MYT1 CA14 TAS2R14 SLC12A4
TSHZ2 MTNR1B GADD45GIP1 VSX1 BMP8B LOC100134713 TAP2 MASP1 KCNA10 SLC25A4 ACTA2 SMARCC1 TLL2 GAPDHS CCDC28B EML3 ODAD2 PRR34 L3MBTL1 MRM1 OR12D3 MCM3AP MAP7D3 CIRSR LETM1
SETDB1 ATP8B3 PLEKHF2 SYT13 NUFIP1 ARSF TAAR5 ZNF221 CNR1 LENEP CA3 DUOX2 GRB7 DLC1 ZMAT5 THOP1 SLC49A3 NIPBL GUCY2D OTUD4 ZNRF4 DNAH2 TELO2 KIR2DS4 ZP2

Down-regulated or lower (300):
PEX16, F11R, ACTR5, RBBP9, RPS18, SLITRK2, ZWINT, SLC9A7, MAP3K10, COL19A1, PRKN, PRRG4, TBX4, NDEL1, VENTXP1, KIAA0408, AVPR2, INPP5K, SOX21, POLD2, DNAJC9, FAM110D, CEP41, MRPS16, SEMG2,
CACNG4, HTR7P1, ZBP1, KLK10, CTCF, COQ7, USP49, EMC3, ADRA1B, DDX28, PLCB1, DAGLA, RPLP0, UBAP1, RPL39, CDH9, GLE1, SLC25A40, ADCK2, CENPO, CATSPERB, STIM1, RPS6, POU6F1, KSR1,
GFER, PCYT1A, PRX, ARSD, HOXD13, KLHL20, H3C1, PI4K2A, TMEM63A, ABCB9, SEC14L4, ZNF37BP, ZSWIM8, CNKSR2, SSTR1, PPP2R2D, EEF1A1, C5AR2, COPA, DNAJC8, ULBP2, PSIP1, ETV2, RANBP2, NALF2,
CRYGC, STAMBPL1, PIK3R4, CCDC85B, MAGEC3, ITPKA, GPR25, SNTB2, KCNV2, FGF18, BCR, RPP14, TP63, RPS23, DRD1, FUZ, H2BC6, OTUD7B, VPS8, DAPK2, RGS6, PSPC1, NOP14-AS1, ASTE1, GCM1,
MKRN7P, RPSA, ARFRP1, DHRS7, BAG4, KRTAP5-9, NEUROD6, BOK, RPS12, TP53AIP1, SLCO5A1, ARHGEF5, EPO, CACNG2, DGKB, BLTP3B, GIT2, DNAJA3, FOXD2, TDRD3, STEEP1, CPLX2, FLRT2, DHX34, CSF3,
WNT1, H2BC11, IL17RC, WDCP, KIDINS220, MAPKAPK5-AS1, LIM2, TUBA4A, RPL30, PADI4, PHOX2B, DCLRE1B, CHRNA4, DRD4, GON4L, LBX1, GNGT1, ATP1B1, TREX1, ZSCAN12, TIGD6, KCNV1, LRIT1, RBMY2FP, RSPH14,
CDHR5, PTCH2, OPRM1, NRF1, FNDC8, ADAM3A, CYP2R1, CSNK1G1, TLR6, WDR55, DVL2, ENTPD6, HOXC13, FBXL8, AGPAT3, CBL, CCHCR1, TEF, H4C6, EXOC7, TRBV10-2, APBB1, GRIK4, UCP3, EPB41,
CMPK1, RPL23A, ERBB3, ZNF205-AS1, C13ORF41, ADRA1D, HOXB13, CEMP1, TNP2, FOXM1, HIRIP3, RPS20, C3orf36, SCRT1, LOC100506571, LOC100129648, PRMT7, CCAR2, PAX7, RAP2A, KLK14, LDHB, FOXB1, HTR7, LAIR2,
DHX38, CYP4F12, GRIP1, GABARAP, GPT, NSD3, NSL1, FGF16, SCAND2P, PRPF6, SOX1, RECQL5, ZDHHC17, ABCC8, N4BP2L2-IT2, EXOSC1, DNAJB12, ZNF335, PHEX, PPP1R2C, H2BC14, NTN1, LOC80054, KRT12, EEF1G,
RPS4X, CRACDL, PNPLA2, TDRD1, KIAA1549L, IGLV6-57, OR10C1, MYH15, DLEU1, PPIL6, DGKE, CCDC82, CZIB, AK2, P2RX2, DPF3, KDM4C, DRC4, FOXN3-AS2, CCNB1, GPR31, ZFX, SLC2A4, RPL41, ZFP37,
HOXD12, GRIK3, TKT, SLC25A16, ARNT, ZNF764, PIGA, RRAGA, CNGB1, DUS2, ASB4, EDA, AGAP2, LINC01963, QRICH1, LOC400084, DNM2, KLHL22, KAT8, REM1, MIR622, ADRB3, IMPG2, RFPL1, MRPS18C,
GRTP1, RPL7A, DIPK1A, TOLLIP, SPEF1, NUP107, RPS3A, FOXN1, PCDHGC3, OR2B6, VPS16, HTR6, NIN, TOP3A, SPACA1, HGC6.3, MORC1, HMGN5, RPL7, RPS24, PAX9, FLT3LG, POLR3F, CRYBB2, CAMK4
